# Lofexidine

Organism: Homo sapiens
Source: Enrichr library LINCS L1000 Chem Pert Consensus Sigs
Set type: genes differentially expressed after treatment with a drug or compound
Resource: https://maayanlab.cloud/sigcom-lincs/#/Download

Up-regulated or higher (243):
BTG3, SUPV3L1, SRGN, PARK7, CLIC1, CDC42, COG7, MT1X, CDC42SE1, MMP12, COL5A2, CNIH1, XRCC4, PHLDA1, HILPDA, ID4, CFDP1, ATP5MC2, DENND1B, ADGRG2, PI3, TNNT1, PPBP, GINS1, RDX,
CTSG, ARG1, COX7B, ACSF2, MIF, TUBA1A, TAF9B, UBE2E1, GNA15, FDX1, RHCG, SLC14A1, CARHSP1, EXOC5, MAP3K5, PTEN, IL1RN, RNF39, CLEC11A, COL6A3, MAP2K6, AK4, GSTA1, NMI, PCNA,
ITGB3BP, HEXB, PFDN5, PLSCR1, PSME2, SLC2A10, SLC38A2, NDUFB5, MRPL39, BCAT1, TXNL1, TIMP3, GABARAPL2, RARRES1, AOC1, S100A9, PDIA3, MSX1, NCF2, PPIF, ACAT2, DIAPH2, PLVAP, BTF3, ANXA6,
METRN, CEMIP, G0S2, PRKD1, AREG, BAG4, HPF1, CCK, SNX3, TBCA, GLO1, TIMM9, PAK1, CHI3L1, CRYBG1, NEBL, SLC4A1, LDB2, MME, ATP5F1C, PRKCA, SLC2A5, TSPAN31, EIF1, STAR,
ATP5PF, CDKN1B, RPS26, DLGAP5, YEATS4, HEY1, RAB13, HSBP1, TBXA2R, TPBG, COCH, ID3, CAV2, CIAO3, PSMB9, CLIC5, RFNG, F3, HEBP2, GSTO1, ID1, CRABP2, STON1, CLNS1A, RPA3,
RPL14, TMA7, CAST, PBX3, CEACAM1, TWSG1, IGF2BP2, PTX3, PPP1R3C, CDC25B, SERPINB9, KIF14, SOD1, FABP7, SLC16A1, ANXA1, RGS1, PTGER3, BAMBI, KCNK2, PECR, MNAT1, AZIN1, UBL5, MTHFD1,
CA2, MS4A3, HSD11B1, MPO, CD69, NSG1, SPARC, TP53I3, SRC, CASP2, SH3BGRL, NSA2, COX7A2, MKNK2, GOLT1B, GMFG, SPRR3, TMEM14A, RNASE2, EDN3, PCYOX1L, ESD, CSTA, DYNLRB1, SERPINB5,
KRT13, PRG2, HP, AP3S1, CYCS, PGAM1, YBX3, KLK11, EAPP, CDK4, IGFBP5, RPL26L1, CRIPT, RGS4, HSPD1, GBE1, CRABP1, CCL5, GJA1, PSMA6, SPCS1, GM2A, BAALC, COX7C, SINHCAF,
AHSP, S100A8, LXN, PLAT, PSME1, CNN3, TMEM45A, ADAM12, CCNB1, S100P, MRPL18, ZFP36L2, CLIC3, STX8, ARNT2, CBFB, S100A7, RAB11FIP1, FERMT1, CDK14, CAPG, EVI2A, COX7A2L, FNTA, ZNF395,
ACTA2, TSPAN6, MRPS16, RPL36, DDX47, SP140L, RGCC, B4GALT6, DEFA4, POLE2, CYP27B1, SNRPG, STEAP1, CCL22, COL3A1, RALB, MSMO1, ITM2C

Down-regulated or lower (245):
TUBGCP3, HS3ST2, VTCN1, GDF15, FAM50A, CD37, KLF13, DHCR7, YME1L1, EPB41L3, TSPAN4, LAP3, BIN1, RAB8A, TUFT1, HMOX1, GLS, NUPR1, BAG1, SLC1A3, SSBP2, ABHD11, AMDHD2, RRS1, STK39,
MERTK, PRKCZ, AXL, KMT5B, RBPMS, PPFIBP2, CXCL1, SPP1, GRSF1, ACKR1, NBEA, DLC1, DOCK4, RSAD2, LMO3, PILRB, C1QB, CD180, ODC1, MXD4, CD14, DNAJB2, UCP2, IL11, RUNX1T1,
NOTCH2NLA, RND3, HSPB8, NUP210, PAX6, TNFRSF17, NXN, FARSA, MAEA, DDX39A, DPT, CAPNS1, TPSB2, MFNG, GMDS, COBLL1, CKB, SLC34A2, CPM, ELN, TMEM131, SEMA4D, C1QA, DAB2, GPNMB,
SLC16A6, MCTP1, PROM1, CCL19, CNNM3, ZNF91, SIGLEC1, NUSAP1, IL32, NADK, CBS, TM4SF1, PFKL, ATP6AP1, STK25, ATP6V0D1, LIMCH1, ICAM1, ST18, CARMIL1, TJP2, SEL1L3, OXA1L, PLTP, MGLL,
TGFBI, PLAAT3, SPHK1, CCL13, BICD2, MAOA, IKZF1, MICAL2, SYT1, CTSC, FGL2, GNB2, ASRGL1, TXNRD1, KRT19, DDAH1, CLDN3, MCOLN1, ZNF146, TMT1A, L1CAM, OSBPL10, AIFM1, LGR4, HLA-DPB1,
BTBD3, SIK3, PICALM, CDC34, ALDH1A1, TPSAB1, TLR4, MAP7, QDPR, CLEC3B, MYO5C, CCDC86, TNXB, TGFA, FARP1, DHDDS, ECPAS, NOTCH1, ADORA3, INPP5A, IL13RA2, RAMP1, ADGRA3, NPL, APOD,
MBP, PLPP2, CLEC7A, AP2A2, PMP22, CNPY3, TRIM37, MRPS12, CD7, IL6R, MITF, TXNDC9, BAZ2B, CXCL2, CHIC2, GNA11, DAPK1, CHN2, IFI44L, PARP12, ABCB1, GNG11, DCLK1, ATP8A1, FUCA1,
MTCL1, MS4A6A, CUX1, TRIO, CD163, ABCC5, STMN2, POLR2I, LIMD2, MRPS2, ELK3, SYNGR2, HPCAL1, DNAJA3, CRISP3, EPCAM, TXLNA, GOLPH3, ASPN, PELI1, PLD3, CD84, HOXD1, ACKR3, TNFSF13,
ATP2A3, ATP13A1, SNAP25, ADAMTS1, CCL18, NAPA, PGGHG, RNASE1, CXCL14, WDR1, CXCL3, MAGEA3, KRT18, ABLIM1, RHOB, DAAM2, CD72, PIP, VCAM1, DST, ABCA1, MRPL12, GSTT1, IRF4, LY6E,
TNFAIP2, SLA, KCNS3, RELB, SYNE1, MLLT3, RPS4Y1, SPIB, ST6GALNAC4, NNMT, RBM6, NAA16, ADGRE2, CLU, ISG20, CCL8, CASP10, SOSTDC1, SHTN1, ZZEF1
